Organism: Homo sapiens
Source: Enrichr library LINCS L1000 Chem Pert
Set type: genes differentially expressed after treatment with a drug or compound
Resource: https://clue.io/

Up-regulated or higher (59):
- CLEC11A (C-type lectin domain containing 11A)
- SERPINI1 (serpin family I member 1)
- FLNA (filamin A)
- DNAJC12 (DnaJ heat shock protein family (Hsp40) member C12)
- SCUBE2 (signal peptide, CUB domain and EGF like domain containing 2)
- MAMLD1 (mastermind like domain containing 1)
- UCHL1 (ubiquitin C-terminal hydrolase L1)
- GATM (glycine amidinotransferase)
- SLC4A4 (solute carrier family 4 member 4)
- SPINK1 (serine peptidase inhibitor Kazal type 1)
- KNG1 (kininogen 1)
- PEX11A (peroxisomal biogenesis factor 11 alpha)
- PDZK1 (PDZ domain containing 1)
- RXYLT1 (ribitol xylosyltransferase 1)
- PRKACB (protein kinase cAMP-activated catalytic subunit beta)
- CYFIP2 (cytoplasmic FMR1 interacting protein 2)
- PAPSS2 (3'-phosphoadenosine 5'-phosphosulfate synthase 2)
- CPVL (carboxypeptidase vitellogenic like)
- TFF1 (trefoil factor 1)
- BHLHE40 (basic helix-loop-helix family member e40)
- LTF (lactotransferrin)
- TKTL1 (transketolase like 1)
- TTC39A (tetratricopeptide repeat domain 39A)
- APBB2 (amyloid beta precursor protein binding family B member 2)
- PXDN (peroxidasin)
- IGF2BP3 (insulin like growth factor 2 mRNA binding protein 3)
- CHRDL1 (chordin like 1)
- CCND2 (cyclin D2)
- KCNH2 (potassium voltage-gated channel subfamily H member 2)
- SH3BGR (SH3 domain binding glutamate rich protein)
- HOXC6 (homeobox C6)
- PIP (prolactin induced protein)
- GSTA4 (glutathione S-transferase alpha 4)
- ISYNA1 (inositol-3-phosphate synthase 1)
- EIF1AY (eukaryotic translation initiation factor 1A Y-linked)
- NREP (neuronal regeneration related protein)
- TSPAN8 (tetraspanin 8)
- MPPED2 (metallophosphoesterase domain containing 2)
- ASMTL (acetylserotonin O-methyltransferase like)
- GALNT7 (polypeptide N-acetylgalactosaminyltransferase 7)
- CLDN10 (claudin 10)
- ZNF226 (zinc finger protein 226)
- DES (desmin)
- CP (ceruloplasmin)
- PNPLA4 (patatin like domain 4, phospholipase and triacylglycerol lipase)
- RHOC (ras homolog family member C)
- AGR2 (anterior gradient 2, protein disulphide isomerase family member)
- SOX11 (SRY-box transcription factor 11)
- WASHC4 (WASH complex subunit 4)
- GC (GC vitamin D binding protein)
- GSTM3 (glutathione S-transferase mu 3)
- PTPRC (protein tyrosine phosphatase receptor type C)
- NTS (neurotensin)
- RAMP1 (receptor activity modifying protein 1)
- TST (thiosulfate sulfurtransferase)
- TMPRSS3 (transmembrane serine protease 3)
- RPS6KA1 (ribosomal protein S6 kinase A1)
- APOBEC3B (apolipoprotein B mRNA editing enzyme catalytic subunit 3B)
- THY1 (Thy-1 cell surface antigen)

Down-regulated or lower (70):
TFPI, SERPINB3, JUNB, CCNE2, SERPINE1, IL1R1, DNAJB1, CD74, SERPINB5, EIF5, MSX1, FRMD4B, ABCA8, AIM2, DNAJA1, DSC2, PTPRO, AHR, HNRNPL, HNRNPDL, GPRC5A, TUBB6, GNG11, NRN1, MYC,
GNAS, MKNK2, CCNF, MED17, SLC38A2, LUM, ZNF281, HLA-DQA1, ALDH1A1, NMU, SMAD7, ADRB2, HHEX, RPL38, SATB1, FN1, BTG2, PCTP, DDIT4, PPL, PMEPA1, TBX3, ID1, TNFSF10, TIPARP,
ID3, CD55, IFI27, HES1, GATA2, NDFIP1, DCLRE1C, CADM1, NNMT, KYNU, FASTKD5, SETD5, NET1, ZBTB20, NFKBIA, NFIL3, RELN, PARP2, TMEM87A, ID2

Gene list: LJP006 SKBR3 3H-mitoxantrone-10
